# BRD-A22783572_-666_A375_6.0_h_10.0_um

Organism: Homo sapiens
Source: Harmonizome dataset LINCS L1000 CMAP Signatures of Differentially Expressed Genes for Small Molecules
Set type: small molecule perturbation
Association: gene-small molecule associations by differential expression of gene following small molecule perturbation
Measurement: gene expression by L1000 assay

Increased expression (12):
PEG3, TTC39A, ATP1B1, DHRS2, IGFBP5, SCRG1, JUN, ASS1, KLF6, ANO1, DLK1, FHL2

Decreased expression (5):
DDIT4, IER3, DUSP6, TCN1, S100A10
